# Clopidogrel_A-172

Organism: Homo sapiens
Source: Harmonizome dataset Tahoe Therapeutics Tahoe 100M Perturbation Atlas
Set type: drug perturbation
Association: gene-drug perturbation associations by differential expression of gene following drug perturbation
Measurement: gene expression by RNA-seq

Clopidogrel perturbation in A-172 cell line (Tahoe Therapeutics)

Increased expression (100):
AKAP12, VIM, TRIO, ABCA1, SOD2, IGFBP3, DCBLD2, LOX, FBN1, AHNAK, KCNMA1, COL3A1, LOXL2, LDHA, DST, HSPA5, DLG1, AKT3, NAV1, SLC39A11, ADAMTS6, APP, CANX, COL5A1, SPTBN1,
FNDC3B, SERPINE1, IQGAP1, MAP1B, ANXA2, RABGEF1, PODXL, CDH13, TMSB4X, UBC, OGA, THBS2, PALM2AKAP2, ARL6IP1, NAV2, BNIP3L, ZBTB20, PLAT, CALR, HSP90B1, HERC4, TNIP1, PGK1, CD44, LRRFIP1,
ITGB1, TPM3, B2M, LAMC1, COL5A2, TFPI, MAP4, MACF1, FSTL1, AUTS2, FLNB, SEPTIN9, HDAC9, PLOD2, ATP13A3, TTC3, CDC42BPA, PBX3, RUNX1, P4HA1, MYOF, SOX9, GPC6, NUCKS1, HSP90AB1,
DHRSX, COPA, ZEB1, DIP2C, FNIP1, MB21D2, ABL2, DENND5A, TNKS, PRELID2, PJA2, SPAG9, MAP4K4, SLC5A3, ANO6, BIRC6, BACE2, FRMD4A, BHLHE40, GBE1, DPYSL2, MSI2, PRSS23, COPB1, MYH9

Decreased expression (100):
GAPDH, TMSB10, MT2A, POTEF, FTL, RPL23, RPS19, IFITM3, RPL35A, RPLP2, RPL36, RPLP1, RPL32, HSP90AA1, ISG15, PFN1, RPS15, RPS8, RPS6, RPL34, P4HB, PTMA, TPT1, RPL35, SEC61G,
ACTG1, HSPB1, FOSL1, SPARC, RPL12, EGR1, RPL28, UBA52, RPL9, RPS27A, CYB5R3, POLR2A, IFITM1, RPL11, ID1, RPL26, RPL37A, LGALS1, DEPP1, VEGFA, NDRG1, GUK1, RPS23, RPS14, RPL38,
SLC7A5, RPL31, CD81, RPS12, LUC7L3, CD99, RPS29, RPS13, HMGB1, RPS3, S100A9, TMEM259, SLC6A6, MIDEAS, RPS5, TXNIP, RPS11, RPS21, ATP5F1E, RPL7A, TAGLN2, HLA-B, MAP1LC3B, RPS27, IER3,
RPS16, TIMP2, IFI6, HLA-C, COXFA4, EEF2, MKNK2, MEF2D, MNT, RPL19, CST3, RPL21, RPL36A, PSMA7, RPS4X, UBB, ATF4, UQCRB, RPS10, RPS2, AGRN, RPL23A, RPS25, COX4I1, TAPBP
